# CPC006 HA1E 24H-BRD-K35716340-12.0

Organism: Homo sapiens
Source: Enrichr library LINCS L1000 Chem Pert
Set type: genes differentially expressed after treatment with a drug or compound
Resource: https://clue.io/

Up-regulated or higher (27):
- ATRAID (all-trans retinoic acid induced differentiation factor)
- BAG3 (BAG cochaperone 3)
- CCDC7 (coiled-coil domain containing 7)
- CCND2 (cyclin D2)
- CDH3 (cadherin 3)
- CHAC1 (ChaC glutathione specific gamma-glutamylcyclotransferase 1)
- CHD3 (chromodomain helicase DNA binding protein 3)
- CPNE6 (copine 6)
- DDX5 (DEAD-box helicase 5)
- GTF2E2 (general transcription factor IIE subunit 2)
- HUS1 (HUS1 checkpoint clamp component)
- IGHMBP2 (immunoglobulin mu DNA binding protein 2)
- KRIT1 (KRIT1 ankyrin repeat containing)
- LONP2 (lon peptidase 2, peroxisomal)
- MPZL1 (myelin protein zero like 1)
- NFKBIB (NFKB inhibitor beta)
- NPDC1 (neural proliferation, differentiation and control 1)
- OLFML2B (olfactomedin like 2B)
- P4HA2 (prolyl 4-hydroxylase subunit alpha 2)
- PHKA1 (phosphorylase kinase regulatory subunit alpha 1)
- PRPF4 (pre-mRNA splicing tri-snRNP complex factor PRPF4)
- RAD50 (RAD50 double strand break repair protein)
- RBKS (ribokinase)
- TAF1A (TATA-box binding protein associated factor, RNA polymerase I subunit A)
- TBC1D1 (TBC1 domain family member 1)
- UBR7 (ubiquitin protein ligase E3 component n-recognin 7)
- WASHC3 (WASH complex subunit 3)

Down-regulated or lower (31):
ADCY2, ADSL, AMDHD2, ARHGAP35, ATP6V0A2, BCLAF1, BNC2, BRWD1, CACNB1, CALCRL, CD7, CRY2, CYSLTR2, DPT, GNL3L, HFE, IL17RC, KCND2, L1CAM, L1TD1, LDB3, MFNG, NALF2, NRCAM, NRP1,
PLXNA1, RFX1, RNASEH2A, SLC30A10, SLC38A6, WIPI1
